# LJP006 HS578T 3H-dasatinib-3.33

Organism: Homo sapiens
Source: Enrichr library LINCS L1000 Chem Pert
Set type: genes differentially expressed after treatment with a drug or compound
Resource: https://clue.io/

Up-regulated or higher (23):
OAS1, PDGFC, TUBB6, RHOBTB3, GAS1, DHRS2, STK10, DDIT4, FAS, FZD7, KDM3A, LXN, JADE2, HOXA5, SCARB2, IFITM1, MDFIC, SESN1, RGS1, IFI44L, FAM13A, WT1, SLC1A1

Down-regulated or lower (66):
- ADAMTS1 (ADAM metallopeptidase with thrombospondin type 1 motif 1)
- ADGRL2 (adhesion G protein-coupled receptor L2)
- AKAP12 (A-kinase anchoring protein 12)
- ALCAM (activated leukocyte cell adhesion molecule)
- ALDH1A1 (aldehyde dehydrogenase 1 family member A1)
- ATP1B1 (ATPase Na+/K+ transporting subunit beta 1)
- AZU1 (azurocidin 1)
- BEX1 (brain expressed X-linked 1)
- BPI (bactericidal permeability increasing protein)
- CALR (calreticulin)
- CCL2 (C-C motif chemokine ligand 2)
- CCN1 (cellular communication network factor 1)
- CCN2 (cellular communication network factor 2)
- CD24 (CD24 molecule)
- CEACAM8 (CEA cell adhesion molecule 8)
- CHGB (chromogranin B)
- CRIM1 (cysteine rich transmembrane BMP regulator 1)
- CXCL1 (C-X-C motif chemokine ligand 1)
- CXCL14 (C-X-C motif chemokine ligand 14)
- DKK1 (dickkopf Wnt signaling pathway inhibitor 1)
- DUSP14 (dual specificity phosphatase 14)
- EDN1 (endothelin 1)
- EFNB2 (ephrin B2)
- ELANE (elastase, neutrophil expressed)
- EREG (epiregulin)
- FOSL1 (FOS like 1, AP-1 transcription factor subunit)
- G0S2 (G0/G1 switch 2)
- GABRP (gamma-aminobutyric acid type A receptor subunit pi)
- GADD45A (growth arrest and DNA damage inducible alpha)
- GADD45B (growth arrest and DNA damage inducible beta)
- HDAC9 (histone deacetylase 9)
- HSPA2 (heat shock protein family A (Hsp70) member 2)
- ID1 (inhibitor of DNA binding 1)
- IER3 (immediate early response 3)
- INHBA (inhibin subunit beta A)
- ISL1 (ISL LIM homeobox 1)
- JUN (Jun proto-oncogene, AP-1 transcription factor subunit)
- KLF10 (KLF transcription factor 10)
- KLF5 (KLF transcription factor 5)
- KRT19 (keratin 19)
- LAMA3 (laminin subunit alpha 3)
- LTF (lactotransferrin)
- MAFF (MAF bZIP transcription factor F)
- MAP2K3 (mitogen-activated protein kinase kinase 3)
- MGAM (maltase-glucoamylase)
- MS4A3 (membrane spanning 4-domains A3)
- NEFL (neurofilament light chain)
- NEFM (neurofilament medium chain)
- NRG1 (neuregulin 1)
- PLK2 (polo like kinase 2)
- RGS4 (regulator of G protein signaling 4)
- RGS5 (regulator of G protein signaling 5)
- S100A12 (S100 calcium binding protein A12)
- S100P (S100 calcium binding protein P)
- SCG5 (secretogranin V)
- SERPINB2 (serpin family B member 2)
- SERPINB7 (serpin family B member 7)
- SLPI (secretory leukocyte peptidase inhibitor)
- SNAP25 (synaptosome associated protein 25)
- STMN2 (stathmin 2)
- TACSTD2 (tumor associated calcium signal transducer 2)
- TCN1 (transcobalamin 1)
- TIMM9 (translocase of inner mitochondrial membrane 9)
- UGCG (UDP-glucose ceramide glucosyltransferase)
- VAV3 (vav guanine nucleotide exchange factor 3)
- VSNL1 (visinin like 1)
